Gene list: oxyphenbutazone-3582
Species: Homo sapiens
Database: Harmonizome dataset CMAP Signatures of Differentially Expressed Genes for Small Molecules
Set type: small molecule perturbation
Association: gene-small molecule associations by differential expression of gene following small molecule perturbation
Measurement: gene expression by microarray

Increased expression (100):
TMEM144, ERCC6, TES, C11orf21, KAT5, NBL1, RUNX1, XIAP, ABCB6, PRAMEF11, ZBED4, NADK, FRMD1, GPX3, DIP2C, ABHD17B, PATZ1, CASP8, AKR1C2, AKR1C1, ZG16, APOM, TXNRD1, TPSG1, CDC14A,
RNF6, MIR22HG, PREX2, OSGIN1, RIMS3, PI4K2A, BIN1, SPON1, CDC42EP1, PAIP2B, EFNA3, PLA2G2A, TMEFF1, KLF9, PLCG2, PLCB1, ACADS, HOXA1, MLLT10, CHM, PTN, STYK1, ARHGAP35, IL1B, MIER2,
CLCN6, MDM2, SIX2, DCN, SLC6A6, MPP3, ARHGEF1, RPL23AP32, ZNF329, CRHR2, MADCAM1, KCNS1, SYNJ2, GCLM, CBFA2T2, BGN, AAK1, MAPRE2, AKR1B1, TM4SF5, ETS2, NF1, CES3, SLC7A11, HMOX1,
POFUT1, QKI, GPX2, CDA, CREM, GM2A, TOX4, CBR3, BMP2, NDRG1, ZSCAN32, ZNF112, GSPT1, DNAJB4, ULBP2, DOK4, ADM, ZNF250, ELAC2, ZNF639, INHBE, MAP1B, AKR1C3, ZFP36L2, CSRP2

Decreased expression (98):
- SERGEF (secretion regulating guanine nucleotide exchange factor)
- KCNK12 (potassium two pore domain channel subfamily K member 12)
- ERN1 (endoplasmic reticulum to nucleus signaling 1)
- TDRD1 (tudor domain containing 1)
- SLC34A2 (solute carrier family 34 member 2)
- NPFFR1 (neuropeptide FF receptor 1)
- NALF1 (NALCN channel auxiliary factor 1)
- GPC3 (glypican 3)
- TNRC6B (trinucleotide repeat containing adaptor 6B)
- SLC12A8 (solute carrier family 12 member 8)
- FGF23 (fibroblast growth factor 23)
- IGFBP6 (insulin like growth factor binding protein 6)
- ARMCX2 (armadillo repeat containing X-linked 2)
- BIRC7 (baculoviral IAP repeat containing 7)
- SCUBE3 (signal peptide, CUB domain and EGF like domain containing 3)
- TMEM121 (transmembrane protein 121)
- SMPDL3B (sphingomyelin phosphodiesterase acid like 3B)
- HEY2 (hes related family bHLH transcription factor with YRPW motif 2)
- NYNRIN (NYN domain and retroviral integrase containing)
- MXD3 (MAX dimerization protein 3)
- NHEJ1 (non-homologous end joining factor 1)
- CD70 (CD70 molecule)
- CORT (cortistatin)
- SEMA4D (semaphorin 4D)
- ALDH1A3 (aldehyde dehydrogenase 1 family member A3)
- KIAA0319L (KIAA0319 like)
- NLGN1 (neuroligin 1)
- GSTT1 (glutathione S-transferase theta 1)
- GPATCH3 (G-patch domain containing 3)
- MMP15 (matrix metallopeptidase 15)
- KPNA5 (karyopherin subunit alpha 5)
- ERCC4 (ERCC excision repair 4, endonuclease catalytic subunit)
- USB1 (U6 snRNA biogenesis phosphodiesterase 1)
- HIVEP3 (HIVEP zinc finger 3)
- RNPEPL1 (arginyl aminopeptidase like 1)
- EPYC (epiphycan)
- ADRA2C (adrenoceptor alpha 2C)
- TUBA3C (tubulin alpha 3c)
- ARRB2 (arrestin beta 2)
- PACSIN3 (protein kinase C and casein kinase substrate in neurons 3)
- KIF13B (kinesin family member 13B)
- MYO1F (myosin IF)
- KCNN4 (potassium calcium-activated channel subfamily N member 4)
- SCG2 (secretogranin II)
- CUZD1 (CUB and zona pellucida like domains 1)
- NOS1AP (nitric oxide synthase 1 adaptor protein)
- ZBTB48 (zinc finger and BTB domain containing 48)
- SALL2 (spalt like transcription factor 2)
- CTDP1 (CTD phosphatase 1)
- PGP (phosphoglycolate phosphatase)
- ARHGEF17 (Rho guanine nucleotide exchange factor 17)
- H4C6 (H4 clustered histone 6)
- CEACAM4 (CEA cell adhesion molecule 4)
- CLN6 (CLN6 transmembrane ER protein)
- BMP4 (bone morphogenetic protein 4)
- PTDSS2 (phosphatidylserine synthase 2)
- TNKS2 (tankyrase 2)
- LINC00597 (long independently transcribed non-coding RNA 597)
- HTR1E (5-hydroxytryptamine receptor 1E)
- PDPR (pyruvate dehydrogenase phosphatase regulatory subunit)
- ACTL8 (actin like 8)
- ALPK1 (alpha kinase 1)
- RUSC2 (RUN and SH3 domain containing 2)
- ARPIN (actin related protein 2/3 complex inhibitor)
- GJA1 (gap junction protein alpha 1)
- SLC9A1 (solute carrier family 9 member A1)
- ZNF652 (zinc finger protein 652)
- ENO3 (enolase 3)
- FBXL7 (F-box and leucine rich repeat protein 7)
- FBRS (fibrosin)
- NLRX1 (NLR family member X1)
- DAGLA (diacylglycerol lipase alpha)
- SPINK4 (serine peptidase inhibitor Kazal type 4)
- FAM30A (family with sequence similarity 30 member A)
- GABRR2 (gamma-aminobutyric acid type A receptor subunit rho2)
- MRPL41 (mitochondrial ribosomal protein L41)
- CIDEB (cell death inducing DFFA like effector b)
- NXPH4 (neurexophilin 4)
- PLA2G1B (phospholipase A2 group IB)
- THRAP3 (thyroid hormone receptor associated protein 3)
- CLSPN (claspin)
- PADI1 (peptidyl arginine deiminase 1)
- IL22 (interleukin 22)
- TUT1 (terminal uridylyl transferase 1, U6 snRNA-specific)
- BTF3P11 (basic transcription factor 3 pseudogene 11)
- NRTN (neurturin)
- GAMT (guanidinoacetate N-methyltransferase)
- TLR5 (toll like receptor 5)
- RAB11FIP5 (RAB11 family interacting protein 5)
- EXTL2 (exostosin like glycosyltransferase 2)
- FANCE (FA complementation group E)
- C5AR2 (complement C5a receptor 2)
- GTF2A1 (general transcription factor IIA subunit 1)
- GINS4 (GINS complex subunit 4)
- RNF126P1 (ring finger protein 126 pseudogene 1)
- ZNF750 (zinc finger protein 750)
- HAMP (hepcidin antimicrobial peptide)
- HOXC10 (homeobox C10)
